# BB-78-LT85_0.1uM

Organism: Homo sapiens
Source: Harmonizome dataset NIBR DRUG-seq U2OS MoA Box Gene Expression Profiles
Set type: drug perturbation
Association: gene-drug perturbation associations by differential expression of gene following drug perturbation
Measurement: gene expression by RNA-seq

Dose=0.1uM (Novartis)

Increased expression (11):
BLVRB, ATP5MF, POLR2L, SNRPD2, NBEAL1, FAU, RPL35, LGALS1, RPL30, UFD1, RPLP2

Decreased expression (1):
- ING4 (inhibitor of growth family member 4)
